Organism: Homo sapiens
Source: Harmonizome dataset Tahoe Therapeutics Tahoe 100M Perturbation Atlas
Set type: drug perturbation
Association: gene-drug perturbation associations by differential expression of gene following drug perturbation
Measurement: gene expression by RNA-seq

Increased expression (100):
- LMO7 (LIM domain 7)
- CYP3A5 (cytochrome P450 family 3 subfamily A member 5)
- RNF213 (ring finger protein 213)
- EXT1 (exostosin glycosyltransferase 1)
- EPSTI1 (epithelial stromal interaction 1)
- SMAD3 (SMAD family member 3)
- ANXA2 (annexin A2)
- INTS6 (integrator complex subunit 6)
- SPTBN1 (spectrin beta, non-erythrocytic 1)
- DNAJC15 (DnaJ heat shock protein family (Hsp40) member C15)
- AKAP13 (A-kinase anchoring protein 13)
- GMDS (GDP-mannose 4,6-dehydratase)
- ZSWIM6 (zinc finger SWIM-type containing 6)
- STAT1 (signal transducer and activator of transcription 1)
- ARHGAP26 (Rho GTPase activating protein 26)
- SP100 (SP100 nuclear body protein)
- MYO1E (myosin IE)
- MX1 (MX dynamin like GTPase 1)
- GCLC (glutamate-cysteine ligase catalytic subunit)
- SYNE2 (spectrin repeat containing nuclear envelope protein 2)
- STS (steroid sulfatase)
- ERBIN (erbb2 interacting protein)
- LPP (LIM domain containing preferred translocation partner in lipoma)
- EFNB2 (ephrin B2)
- DSCAM (DS cell adhesion molecule)
- CTNNA1 (catenin alpha 1)
- RAB7A (RAB7A, member RAS oncogene family)
- TSC22D1 (TSC22 domain family member 1)
- MAP7 (microtubule associated protein 7)
- ERN1 (endoplasmic reticulum to nucleus signaling 1)
- PLSCR1 (phospholipid scramblase 1)
- PARP14 (poly(ADP-ribose) polymerase family member 14)
- RIGI (RNA sensor RIG-I)
- C6orf132 (chromosome 6 open reading frame 132)
- MACC1 (MET transcriptional regulator MACC1)
- TMC5 (transmembrane channel like 5)
- TJP1 (tight junction protein 1)
- ASPH (aspartate beta-hydroxylase)
- SHB (SH2 domain containing adaptor protein B)
- DIAPH1 (diaphanous related formin 1)
- ELOF1 (elongation factor 1)
- PHF3 (PHD finger protein 3)
- MSI2 (musashi RNA binding protein 2)
- SIPA1L2 (signal induced proliferation associated 1 like 2)
- MCU (mitochondrial calcium uniporter)
- NFAT5 (nuclear factor of activated T cells 5)
- FNDC3B (fibronectin type III domain containing 3B)
- PLSCR2 (phospholipid scramblase 2)
- RAD51B (RAD51 paralog B)
- RABGAP1L (RAB GTPase activating protein 1 like)
- ANKRD10 (ankyrin repeat domain 10)
- ATP11A (ATPase phospholipid transporting 11A)
- BAIAP2L1 (BAR/IMD domain containing adaptor protein 2 like 1)
- MX2 (MX dynamin like GTPase 2)
- PRKCA (protein kinase C alpha)
- HIVEP2 (HIVEP zinc finger 2)
- MYO5B (myosin VB)
- ETV6 (ETS variant transcription factor 6)
- CATSPERB (catsper channel auxiliary subunit beta)
- SERINC5 (serine incorporator 5)
- VCL (vinculin)
- ARIH1 (ariadne RBR E3 ubiquitin protein ligase 1)
- ZBTB20 (zinc finger and BTB domain containing 20)
- TRIO (trio Rho guanine nucleotide exchange factor)
- RBM47 (RNA binding motif protein 47)
- DST (dystonin)
- VMP1 (vacuole membrane protein 1)
- SPATA13 (spermatogenesis associated 13)
- FNIP2 (folliculin interacting protein 2)
- ZHX2 (zinc fingers and homeoboxes 2)
- SEPTIN9 (septin 9)
- DUSP10 (dual specificity phosphatase 10)
- ITGA6 (integrin subunit alpha 6)
- TM4SF19 (transmembrane 4 L six family member 19)
- IGF1R (insulin like growth factor 1 receptor)
- STK24 (serine/threonine kinase 24)
- KYNU (kynureninase)
- FAT1 (FAT atypical cadherin 1)
- GULP1 (GULP PTB domain containing engulfment adaptor 1)
- SQSTM1 (sequestosome 1)
- AREG (amphiregulin)
- EPHB2 (EPH receptor B2)
- HCN1 (hyperpolarization activated cyclic nucleotide gated potassium channel 1)
- FZR1 (fizzy and cell division cycle 20 related 1)
- HKDC1 (hexokinase domain containing 1)
- POU2F2 (POU class 2 homeobox 2)
- EIF2AK2 (eukaryotic translation initiation factor 2 alpha kinase 2)
- SLC2A1 (solute carrier family 2 member 1)
- IFIT3 (interferon induced protein with tetratricopeptide repeats 3)
- NCEH1 (neutral cholesterol ester hydrolase 1)
- PPP1R15A (protein phosphatase 1 regulatory subunit 15A)
- MGAT5 (alpha-1,6-mannosylglycoprotein 6-beta-N-acetylglucosaminyltransferase)
- DIP2B (DIP2 acetate--CoA ligase B (putative))
- ALCAM (activated leukocyte cell adhesion molecule)
- APP (amyloid beta precursor protein)
- RSAD2 (radical S-adenosyl methionine domain containing 2)
- MCL1 (MCL1 apoptosis regulator, BCL2 family member)
- PDZD8 (PDZ domain containing 8)
- UBAP2 (ubiquitin associated protein 2)
- SLC12A2 (solute carrier family 12 member 2)

Decreased expression (100):
HSP90B1, HSPA5, TPT1, GAPDH, TXNIP, RNF149, P4HA1, B2M, H1-0, PDIA3, PTMA, NDRG1, HLA-B, ACBD3, TOP2A, RPL35A, UBR2, PTEN, RHOBTB3, ZKSCAN1, GOLGA4, GFPT1, MT2A, GNAS, AP3B1,
RPS6, FTL, TTC3, SCD, KDM3A, RPL12, RBPJ, P4HB, TMSB10, USP3, ZMYM2, AGR2, TMEM263, MKI67, RNF43, PABPC1, WSB1, DIAPH3, PDIA4, NAMPT, MT1X, RPLP1, ESYT2, WDR45B, PCK1,
SFXN1, NEDD9, H3-3B, CANX, DSTN, ATP2C2, RPS24, MORF4L2, FDPS, NUCKS1, LMAN1, RAB1A, PIK3C2A, MBOAT2, STARD4, RPS19, SSR2, TMPRSS4, RBM39, RPL34, RPS8, DLG1, ERO1A, S100A9, FUT8,
SMC4, RPL19, MXI1, NRIP1, SNAPC3, PRRC1, BNIP3L, GRAMD2B, OGA, PDK3, BRCA2, FANCI, COG6, COPB1, TMEM87A, CALR, CALU, ZFP36L1, SKIC3, ANLN, XPO1, RSF1, GOLGA2, NPEPPS, WASF2

Set: ERK5-IN-2_COLO 205
ERK5-IN-2 perturbation in COLO 205 cell line (Tahoe Therapeutics)
